Organism: Homo sapiens
Source: Harmonizome dataset LINCS L1000 CMAP CRISPR Knockout Consensus Signatures
Set type: gene perturbation
Association: gene-gene associations by differential expression of gene A following perturbation of gene B
Measurement: gene expression by L1000 assay

Increased expression (250):
S100A10, ID1, GNAS, SIRT3, SLC16A1, SCD, SYNGR3, NRN1, SPARC, PRAME, PGD, LTA4H, TMEM176A, COL5A2, PTCH1, CDH3, SLC6A8, SERPINA1, POLG2, GPI, LEF1, ALDH5A1, RALB, GJA1, TUBB2A,
RBM34, PSIP1, EIF2S3, SLC2A5, ID3, GPM6B, PRKCA, XPO7, KRT13, ACTB, LMO3, PRF1, COL6A1, SERPINB4, ANXA1, NEBL, PGAM1, TLE4, FGFR3, KRT6A, POU4F1, CADM1, GRIA2, RNASET2, HSP90B1,
SPRR3, RPN2, RHOB, TMEM176B, CYFIP1, SYNPO, CTSB, SELL, PDIA3, GZMB, APLP2, HILPDA, TARBP1, IMPDH2, GSTP1, CRYBG1, VSNL1, ADD3, IGFBP5, CD81, ALDH7A1, SORD, ACOT7, GDI2, ACAA2,
SRSF1, IL32, AARS1, SNX10, ZNF337, EIF5A, CD200, HSP90AA1, ASPM, GOLM1, P3H2, ABLIM1, NCAPD3, AQP1, TCEA1, WARS1, SLC2A1, ANXA6, TPX2, TFF1, PSAT1, PCYOX1L, SMC2, GIMAP4, TMPRSS11E,
PLS3, DSG3, ACAA1, NTS, CASP2, PIP4K2B, PDE8B, CDH1, MAP3K5, CD99, CORO1A, CA2, BGN, PKIA, SEPTIN6, ME2, SLC4A1, BEX1, KIFAP3, CHI3L2, COQ8A, MMP12, TADA2A, ATP5F1B, AUTS2,
DDR2, GSTA4, RNF130, TFF3, HSPD1, YWHAH, LCK, GANAB, FZD5, HOXB7, TAL1, STOM, PRKDC, FABP7, CTNNA2, CFI, LDB2, USH1C, IGSF3, FLI1, NDRG3, A2M, SOX9, KRT6B, HMGCS2,
TUBB2B, MKI67, HSP90AB1, BCL11A, CENPE, MYL6B, PDIA6, EIF2S2, HUWE1, FSTL1, BANK1, UCHL1, NEFH, MTHFD1, SET, DPYSL3, SMARCA1, TRH, ZFP36L2, CSE1L, PCCA, AQP4, CSGALNACT1, HYAL1, TMEM35A,
CD53, UQCRC2, TOX, ALDOC, TSPAN7, ACSL6, KCNJ16, KBTBD11, VOPP1, LRRN3, TNS1, DAZAP2, LASP1, NUSAP1, AKAP11, CEACAM5, EPHB2, COL1A2, CACNA2D2, FLT3, PAM, CA9, FKBP11, OCA2, NIPSNAP1,
SERPINI1, MARCKSL1, ZMYM3, GALNT12, ID4, EPHB4, ENO1, AOC1, HAPLN1, SPOCK1, RIDA, GAP43, ENTPD1, CIAO3, MACF1, BMP7, SLC7A5, CX3CL1, CTNNA1, PRRC2B, CYP26A1, KLK13, CENPF, CARMIL1, LOXL2,
TMCC2, COLEC12, AHCY, GALNT2, CAPG, NCAPG2, ANOS1, SELENOP, SEC14L1, VCP, TBC1D1, ASH2L, CNOT4, HAUS4, GTF2I, ANKS1B, DHFR, PSAP, MAPRE2, ESD, CNN2, SPRR1B, ALAD, FXYD6, RBMX

Decreased expression (250):
LCN2, NVL, CCL20, CLGN, MX1, CXCL8, THBS1, ISG15, APOD, SCGB2A1, IFI44L, DEGS1, TOX3, SCGB2A2, NAT1, KRT7, IFIT1, TIMM22, SCGB1D2, JMJD6, CRISP3, IFI44, TIMP3, MFAP5, BAD,
CPM, PIP, PLK2, HSPA1A, BST2, CRYAB, IPO13, AZGP1, ADH1B, PEG10, SLC38A1, MX2, CASP10, IL1R1, IFI6, AMIGO2, RAMP1, CHIC2, KRT23, SGCE, MBL2, GLS, DKK1, SNAI2, CITED2,
SGMS1, PLAAT4, SPINK1, GOLT1B, FST, KLK5, MIR22HG, INPP4B, DUSP5, OGFRL1, IL7R, S100A9, KCTD12, KRAS, AKR1C2, CFB, ZNF91, CST6, TBC1D9, DCN, PROM1, HOXC6, DEFB1, CYP1B1, GNA11,
CEL, CRK, GREM1, ATP2B1, BRD2, AKR1C1, AHR, NAV3, ETNK1, WSB1, PDPK1, PKP2, EVI2A, CRY1, RSAD2, DPM3, AMDHD2, TNFAIP6, HERC6, SFRP4, CTSD, BRD4, TIMM9, IER5, PHLDA2,
WASL, SLC38A6, ZNF593, RYBP, PLIN2, SAR1B, SERPINF1, TBCC, GPNMB, XAF1, RTN2, BMI1, KRT10, H1-2, LCP1, SCG5, AGAP1, SEC24D, NXN, PRG2, TMEM126B, HSD17B2, COX7A1, SERPINA5, SOAT1,
PPP1R14B, UGCG, RP2, EMC6, GAS1, ZBTB38, DDX39A, ZDHHC6, ENC1, CDC42, ST6GALNAC5, IGFBP1, HNMT, PTK2B, ADGRF5, BBX, CDH11, PYCARD, MRPS10, TNFRSF25, IRF7, MAPK6, RRP15, SMAD7, LYPD1,
ABCG1, AZI2, INSL3, CPB1, LYN, GAS6, PYROXD1, STK26, AKR1C3, MUC16, CXCL1, TMPRSS4, P4HTM, ZC3H12A, ENPP1, PAEP, CP, RALA, FGFR1, ANKRD12, CLDN4, PMP22, SLPI, CDCP1, GULP1,
ARMCX3, CSTA, ARHGEF12, IFRD1, F2R, KMT5B, ESR1, MARK2, ARHGAP29, NPM3, IL6R, IFIT3, CCL13, TMC5, EHF, SLIT2, COX8A, C11orf24, ZNF331, GALNT6, ZNRD2, NUPR1, PDE4DIP, MPC1, LITAF,
H2BC12, F2RL1, SLC43A3, PLEKHF2, SLC19A2, MGLL, DNAJB14, PLAT, DDX60, LPAR1, APOC1, CAMP, DNAJC12, ATP5ME, KDM5A, CNOT7, NDUFA6, RNF115, PTGES, UCP2, INTS6, TMEM45A, OAZ3, LRRC1, ASPN,
CYBA, INSM1, TSC22D2, CYB5R1, PPP2R3C, NME5, G0S2, CLEC3B, TFAM, GPR88, CCL8, MYO6, FCGR2B, PERP, TUFT1, PDLIM3, YRDC, TGFBR3, ZNF410, SMPDL3A, PTP4A3, ARMCX1, PPP1R15A, RECQL, COMP

Set: SHF
Src homology 2 domain containing F.  (NCBI Entrez Gene Database, 90525)
Link: https://ncbi.nlm.nih.gov/gene/90525
